Set: AM966
Species: Homo sapiens
Database: Enrichr library Proteomics Drug Atlas 2023
Set type: proteins whose abundance changes after treatment with a compound
Resource: https://www.nature.com/articles/s41587-022-01539-0

Up-regulated or higher (147):
- MRM2 (mitochondrial rRNA methyltransferase 2)
- DHRS1 (dehydrogenase/reductase 1)
- RPL37 (ribosomal protein L37)
- PXN (paxillin)
- LTA4H (leukotriene A4 hydrolase)
- VMA21 (vacuolar ATPase assembly factor VMA21)
- ZNF516 (zinc finger protein 516)
- ZSCAN31 (zinc finger and SCAN domain containing 31)
- ALDOC (aldolase, fructose-bisphosphate C)
- NQO1 (NAD(P)H quinone dehydrogenase 1)
- CDC25B (cell division cycle 25B)
- KIAA0930 (KIAA0930)
- ADAT1 (adenosine deaminase tRNA specific 1)
- SEC61A1 (SEC61 translocon subunit alpha 1)
- HAUS1 (HAUS augmin like complex subunit 1)
- BBS9 (Bardet-Biedl syndrome 9)
- SGCE (sarcoglycan epsilon)
- ADD1 (adducin 1)
- PIGX (phosphatidylinositol glycan anchor biosynthesis class X)
- ZFYVE21 (zinc finger FYVE-type containing 21)
- TM2D3 (TM2 domain containing 3)
- FAM13A (family with sequence similarity 13 member A)
- CTTN (cortactin)
- FTH1 (ferritin heavy chain 1)
- MIIP (migration and invasion inhibitory protein)
- KCNN4 (potassium calcium-activated channel subfamily N member 4)
- GINS1 (GINS complex subunit 1)
- SLC25A39 (solute carrier family 25 member 39)
- COBL (cordon-bleu WH2 repeat protein)
- FBXL15 (F-box and leucine rich repeat protein 15)
- IFT88 (intraflagellar transport 88)
- LRP4 (LDL receptor related protein 4)
- USP13 (ubiquitin specific peptidase 13)
- DERA (deoxyribose-phosphate aldolase)
- PARPBP (PARP1 binding protein)
- TRIM8 (tripartite motif containing 8)
- ANKRD46 (ankyrin repeat domain 46)
- PTPN6 (protein tyrosine phosphatase non-receptor type 6)
- UBXN8 (UBX domain protein 8)
- MYH7B (myosin heavy chain 7B)
- BORA (BORA aurora kinase A activator)
- ARID5B (AT-rich interaction domain 5B)
- COPS3 (COP9 signalosome subunit 3)
- ZBTB41 (zinc finger and BTB domain containing 41)
- GPR180 (G protein-coupled receptor 180)
- ADARB1 (adenosine deaminase RNA specific B1)
- SIK3 (SIK family kinase 3)
- TNFRSF21 (TNF receptor superfamily member 21)
- ENGASE (endo-beta-N-acetylglucosaminidase)
- CD58 (CD58 molecule)
- SMARCA2 (SWI/SNF related BAF chromatin remodeling complex subunit ATPase 2)
- CACNA2D2 (calcium voltage-gated channel auxiliary subunit alpha2delta 2)
- STRIP2 (striatin interacting protein 2)
- UBE3B (ubiquitin protein ligase E3B)
- BRCA2 (BRCA2 DNA repair associated)
- ASTE1 (asteroid structure-specific endonuclease 1)
- FEN1 (flap structure-specific endonuclease 1)
- CYBA (cytochrome b-245 alpha chain)
- IRF2 (interferon regulatory factor 2)
- CASZ1 (castor zinc finger 1)
- PLIN2 (perilipin 2)
- SPIDR (scaffold protein involved in DNA repair)
- TRAIP (TRAF interacting protein)
- RAB8B (RAB8B, member RAS oncogene family)
- DSTN (destrin, actin depolymerizing factor)
- SYTL1 (synaptotagmin like 1)
- ABHD3 (abhydrolase domain containing 3, phospholipase)
- SLC71A2 (solute carrier family 71 member 2)
- PBXIP1 (PBX homeobox interacting protein 1)
- UFL1 (UFM1 specific ligase 1)
- CHPF (chondroitin polymerizing factor)
- KIF21A (kinesin family member 21A)
- SEMA3A (semaphorin 3A)
- SLC2A3 (solute carrier family 2 member 3)
- DPY19L2 (dpy-19 like 2)
- TEN1 (TEN1 subunit of CST complex)
- SP6 (Sp6 transcription factor)
- INO80D (INO80 complex subunit D)
- SZT2 (SZT2 subunit of KICSTOR complex)
- ZNF195 (zinc finger protein 195)
- ABHD2 (abhydrolase domain containing 2, acylglycerol lipase)
- RNF5 (ring finger protein 5)
- WHAMM (WASP homolog associated with actin, golgi membranes and microtubules)
- MAP2 (microtubule associated protein 2)
- SNX10 (sorting nexin 10)
- CES2 (carboxylesterase 2)
- SRRM2 (serine/arginine repetitive matrix 2)
- JARID2 (jumonji and AT-rich interaction domain containing 2)
- CDC5L (cell division cycle 5 like)
- FEM1C (fem-1 homolog C)
- HDAC1 (histone deacetylase 1)
- DDX1 (DEAD-box helicase 1)
- ADGRL1 (adhesion G protein-coupled receptor L1)
- RNF220 (ring finger protein 220)
- FZD7 (frizzled class receptor 7)
- ZBTB44 (zinc finger and BTB domain containing 44)
- TMC6 (transmembrane channel like 6)
- OGG1 (8-oxoguanine DNA glycosylase)
- SIAE (sialic acid acetylesterase)
- SYVN1 (synoviolin 1)
- TMEM184A (transmembrane protein 184A)
- UBXN2B (UBX domain protein 2B)
- DEAF1 (DEAF1 transcription factor)
- HYAL2 (hyaluronidase 2)
- PMS2 (PMS1 homolog 2, mismatch repair system component)
- CENPO (centromere protein O)
- STK17B (serine/threonine kinase 17b)
- ATP5F1A (ATP synthase F1 subunit alpha)
- SIVA1 (SIVA1 apoptosis inducing factor)
- SLC35B3 (solute carrier family 35 member B3)
- DCAF5 (DDB1 and CUL4 associated factor 5)
- SGSM3 (small G protein signaling modulator 3)
- TRIM9 (tripartite motif containing 9)
- TXNDC9 (thioredoxin domain containing 9)
- HDHD3 (haloacid dehalogenase like hydrolase domain containing 3)
- SNPH (syntaphilin)
- RPL11 (ribosomal protein L11)
- RELCH (RAB11 binding and LisH domain, coiled-coil and HEAT repeat containing)
- STARD9 (StAR related lipid transfer domain containing 9)
- RCOR2 (REST corepressor 2)
- FDFT1 (farnesyl-diphosphate farnesyltransferase 1)
- ZMPSTE24 (zinc metallopeptidase STE24)
- HNRNPL (heterogeneous nuclear ribonucleoprotein L)
- SEMA6B (semaphorin 6B)
- USP8 (ubiquitin specific peptidase 8)
- ATAD3A (ATPase family AAA domain containing 3A)
- S100A5 (S100 calcium binding protein A5)
- TTC27 (tetratricopeptide repeat domain 27)
- KSR1 (kinase suppressor of ras 1)
- ZNF436 (zinc finger protein 436)
- TYRO3 (TYRO3 protein tyrosine kinase)
- KDM5B (lysine demethylase 5B)
- PDLIM5 (PDZ and LIM domain 5)
- ATF7IP (activating transcription factor 7 interacting protein)
- RPS29 (ribosomal protein S29)
- HSF2 (heat shock transcription factor 2)
- SNRNP35 (small nuclear ribonucleoprotein U11/U12 subunit 35)
- CAPZB (capping actin protein of muscle Z-line subunit beta)
- TSPOAP1 (TSPO associated protein 1)
- PDE4A (phosphodiesterase 4A)
- IGFBP3 (insulin like growth factor binding protein 3)
- ETV6 (ETS variant transcription factor 6)
- NFYA (nuclear transcription factor Y subunit alpha)
- KMT2B (lysine methyltransferase 2B)
- SLC6A8 (solute carrier family 6 member 8)
- RGN (regucalcin)
- HECW1 (HECT, C2 and WW domain containing E3 ubiquitin protein ligase 1)

Down-regulated or lower (147):
ABHD15, AK2, ANAPC16, APOB, ARFGEF3, ARHGEF6, ARL4A, ATP5IF1, B4GALT2, BAHD1, BCAR3, BCL2L12, BET1, BIRC5, BSDC1, CALB2, CALU, CCSER2, CD63, CDC42EP3, CDK11A, CDR2, CEP44, CERS2, CHD9,
CLDN7, CLIC6, CLK4, CLSTN1, CPA4, CRABP2, CRCP, DDHD1, DHRS3, DUSP4, DUSP5, DYNLT1, ELAC2, EPS8L1, F3, FBXL3, FBXO17, FBXO34, FGFBP1, FKBP14, FKBP1A, FN1, FOSL2, FUBP1, GDE1,
GPRC5A, HMGCR, HOXA9, HSPB1, IFT43, ILRUN, ITGB1BP1, KIF1B, KIFC3, LENG9, LIN54, LRRCC1, LTBP3, MARCKS, MARK2, MBP, MDP1, MED4, MLPH, MOSPD1, MYORG, NAPG, NCBP2AS2, NDUFAF6, OSTF1,
PABPC1, PAFAH1B2, PEA15, PFDN2, PHF1, PHLDB3, POLR2I, POLR3E, POLR3K, PPA1, PPIE, PRG4, PRKX, PTK2, RABL2A, RAP1B, RASGRP2, RBM3, RBPJ, RCAN3, RCHY1, RDH10, RFFL, RGS19, RND3,
RPE, RRP7A, RUBCN, S100A3, SAMD8, SEPTIN10, SERPINE1, SGTA, SLC10A4, SLC30A6, SLC7A2, SMTN, SNRPF, SOCS2, SPATA13, SPATA2, SPPL3, SRXN1, SYTL3, TECPR1, TERF2IP, TJP1, TMEM179B, TNFRSF12A, TNKS2,
TNS1, TPM4, TRIM39, TRIT1, TSSC4, TTLL5, UBE2A, UBE2B, UBE2E2, UBE2G1, UBIAD1, USP43, VSIR, WDR5B, WSB2, WTAP, ZC3H14, ZFP36, ZMYM6, ZNF267, ZNF410, ZNF431
